Mitoxantrone (dihydrochloride)_LOX-IMVI
Homo sapiens, Harmonizome dataset Tahoe Therapeutics Tahoe 100M Perturbation Atlas

Mitoxantrone (dihydrochloride) perturbation in LOX-IMVI cell line (Tahoe Therapeutics)

Set type: drug perturbation
Association: gene-drug perturbation associations by differential expression of gene following drug perturbation
Measurement: gene expression by RNA-seq

Increased expression (100):
EFNA5, DTNA, LSAMP, TRIO, NALF1, PBX3, ASPH, RUNX1, MSN, GBE1, HSP90AA1, IMMP2L, SLC8A1, IGF2BP2, HMGA2, HIVEP2, MYO10, DST, FMNL2, EXT1, ZSWIM6, MGAT5, USP34, SLC2A3, TANC2,
APLP2, PPFIBP1, P4HA1, EEF1A1, HDAC9, MCL1, ZNF638, MACF1, EPB41L2, ABL2, SPATS2L, ERRFI1, AGAP1, UBA6, KCNQ5, PICALM, FNDC3B, CD109, SERPINE1, CRIM1, ANO6, GPC6, TEAD1, PRKG1, ZCCHC7,
PPP1R15A, MYCBP2, PITPNC1, FNIP1, INTS6, FAT1, GPHN, PTK2, PCBP2, VMP1, KCNMA1, MED13L, AKAP12, ARHGAP21, JUN, KDM4C, SAMD4A, MDM2, JARID2, SSH2, HSPA8, ESYT2, PRKCE, ASCC3, MYH9,
PTPRD, CDH13, AKAP13, CD44, TPM3, EGR1, NFAT5, GRAMD1B, ASAP1, LIMCH1, TENM2, RND3, MLLT10, DNAJC5, TTC3, JMJD1C, EXOC4, KDM2A, YAP1, RAD51B, HNRNPA1, AKT3, ITGA6, ITPR2, P4HB

Decreased expression (100):
GAPDH, VIM, TMSB10, RPS6, ACTG1, VCL, PTMA, AHNAK, TPT1, MT2A, RPL23, ADAM19, RPL12, LOC112694756, RAD21, RPL35A, RPLP1, FTL, SMURF2, RPS19, RPLP0, EIF1, CTSB, RPL11, CAVIN1,
RPLP2, RPL26, OSMR, RPS24, RPS3, CFAP251, RPL30, HSPA5, RPL19, RPL8, RPS13, LDHA, RPL34, RPS8, RPS20, NPC1, GNAS, KLF7, RPS27A, RPL31, CALM1, RPL37A, RPL32, ENKUR, STAT1,
BTG1, RACK1, RPL38, RPS25, NTM, CALD1, H1-0, CDK17, IFI16, RPS4X, RPL36A, RPL36, ARPC2, RPL37, RPS21, YWHAZ, TPM4, KLF6, ARL6IP1, RPL27A, KDM3A, BMAL2, ALCAM, RPL5, WSB1,
RPS23, TOP2A, RPL13A, EIF3E, RPS14, RPL35, PCNX4, ITGB1, ANXA2, KYNU, PGK1, RPS16, HNRNPH1, KPNB1, HLA-E, EMP1, TM4SF1, TPI1, RPL17-C18orf32, GLMN, LRRFIP1, SLC25A3, NUCKS1, RPS12, SSR3
